Organism: Homo sapiens
Source: Enrichr library LINCS L1000 Chem Pert
Set type: genes differentially expressed after treatment with a drug or compound
Resource: https://clue.io/

Up-regulated or higher (117):
- AASS (aminoadipate-semialdehyde synthase)
- ABCA4 (ATP binding cassette subfamily A member 4)
- ABCD3 (ATP binding cassette subfamily D member 3)
- ACTL7A (actin like 7A)
- ADAM28 (ADAM metallopeptidase domain 28)
- ADH5 (alcohol dehydrogenase 5 (class III), chi polypeptide)
- AKR1B1 (aldo-keto reductase family 1 member B)
- ALDOB (aldolase, fructose-bisphosphate B)
- APEH (acylaminoacyl-peptide hydrolase)
- APOE (apolipoprotein E)
- ARHGAP19 (Rho GTPase activating protein 19)
- ARHGAP33 (Rho GTPase activating protein 33)
- ARIH1 (ariadne RBR E3 ubiquitin protein ligase 1)
- ATP6V1E1 (ATPase H+ transporting V1 subunit E1)
- BAG3 (BAG cochaperone 3)
- BNC2 (basonuclin zinc finger protein 2)
- C5 (complement C5)
- CAPG (capping actin protein, gelsolin like)
- CAPRIN1 (cell cycle associated protein 1)
- CAPZA2 (capping actin protein of muscle Z-line subunit alpha 2)
- CASKIN2 (CASK interacting protein 2)
- CASP1 (caspase 1)
- CBL (Cbl proto-oncogene)
- CCKAR (cholecystokinin A receptor)
- CCL17 (C-C motif chemokine ligand 17)
- CCND2 (cyclin D2)
- CDH3 (cadherin 3)
- CDHR1 (cadherin related family member 1)
- CEP76 (centrosomal protein 76)
- CEP97 (centrosomal protein 97)
- CFH (complement factor H)
- CFHR4 (complement factor H related 4)
- CLEC11A (C-type lectin domain containing 11A)
- CORO1A (coronin 1A)
- CPD (carboxypeptidase D)
- CRBN (cereblon)
- CRCT1 (cysteine rich C-terminal 1)
- CRTC3 (CREB regulated transcription coactivator 3)
- CRY2 (cryptochrome circadian regulator 2)
- CYP51A1 (cytochrome P450 family 51 subfamily A member 1)
- DCAF11 (DDB1 and CUL4 associated factor 11)
- DDX28 (DEAD-box helicase 28)
- DGCR11 (DiGeorge syndrome critical region gene 11)
- DICER1 (dicer 1, ribonuclease III)
- DMWD (DM1 locus, WD repeat containing)
- DNAI2 (dynein axonemal intermediate chain 2)
- DNMT1 (DNA methyltransferase 1)
- EMC7 (ER membrane protein complex subunit 7)
- EN1 (engrailed homeobox 1)
- ENDOU (endonuclease, poly(U) specific)
- EPOR (erythropoietin receptor)
- ERG (ETS transcription factor ERG)
- ERLIN1 (ER lipid raft associated 1)
- ESR1 (estrogen receptor 1)
- FAM149B1 (family with sequence similarity 149 member B1)
- FLJ42627 (uncharacterized LOC645644)
- FOXC2 (forkhead box C2)
- FOXJ2 (forkhead box J2)
- GALR1 (galanin receptor 1)
- GGCX (gamma-glutamyl carboxylase)
- GINS3 (GINS complex subunit 3)
- HEBP1 (heme binding protein 1)
- HLTF (helicase like transcription factor)
- HNRNPAB (heterogeneous nuclear ribonucleoprotein A/B)
- HOMER2 (homer scaffold protein 2)
- HSP90B1 (heat shock protein 90 beta family member 1)
- HSPH1 (heat shock protein family H (Hsp110) member 1)
- IDUA (alpha-L-iduronidase)
- IGHM (immunoglobulin heavy constant mu)
- IL17RC (interleukin 17 receptor C)
- ITGA4 (integrin subunit alpha 4)
- JPT2 (Jupiter microtubule associated homolog 2)
- KCNMA1 (potassium calcium-activated channel subfamily M alpha 1)
- KRT12 (keratin 12)
- LAP3 (leucine aminopeptidase 3)
- MAPKAPK5-AS1 (MAPKAPK5 antisense RNA 1)
- MELK (maternal embryonic leucine zipper kinase)
- MNAT1 (MNAT1 component of CDK activating kinase)
- MPZL1 (myelin protein zero like 1)
- MSX1 (msh homeobox 1)
- NEU2 (neuraminidase 2)
- NFATC3 (nuclear factor of activated T cells 3)
- NOS3 (nitric oxide synthase 3)
- NOTCH1 (notch receptor 1)
- NPM1 (nucleophosmin 1)
- NR0B1 (nuclear receptor subfamily 0 group B member 1)
- NR0B2 (nuclear receptor subfamily 0 group B member 2)
- NREP (neuronal regeneration related protein)
- NRG1 (neuregulin 1)
- NRP2 (neuropilin 2)
- PAX4 (paired box 4)
- PGAM1 (phosphoglycerate mutase 1)
- PHKB (phosphorylase kinase regulatory subunit beta)
- PLCE1 (phospholipase C epsilon 1)
- PLEKHH3 (pleckstrin homology, MyTH4 and FERM domain containing H3)
- PMS2P1 (PMS1 homolog 2, mismatch repair system component pseudogene 1)
- POLD4 (DNA polymerase delta 4, accessory subunit)
- PPP1R14B (protein phosphatase 1 regulatory inhibitor subunit 14B)
- PROM1 (prominin 1)
- PTK2B (protein tyrosine kinase 2 beta)
- PTMA (prothymosin alpha)
- RBMX (RNA binding motif protein X-linked)
- SLC14A2 (solute carrier family 14 member 2)
- SMC1A (structural maintenance of chromosomes 1A)
- SYNRG (synergin gamma)
- TBC1D1 (TBC1 domain family member 1)
- TBXA2R (thromboxane A2 receptor)
- TEX10 (testis expressed 10)
- TJAP1 (tight junction associated protein 1)
- VAV3 (vav guanine nucleotide exchange factor 3)
- WASHC3 (WASH complex subunit 3)
- XK (X-linked Kx blood group antigen, Kell and VPS13A binding protein)
- ZKSCAN4 (zinc finger with KRAB and SCAN domains 4)
- ZNF148 (zinc finger protein 148)
- ZNF329 (zinc finger protein 329)
- ZNF512B (zinc finger protein 512B)
- ZZEF1 (zinc finger ZZ-type and EF-hand domain containing 1)

Down-regulated or lower (52):
- DLGAP1 (DLG associated protein 1)
- ACYP2 (acylphosphatase 2)
- ARHGAP25 (Rho GTPase activating protein 25)
- AKR1C1 (aldo-keto reductase family 1 member C1)
- TNFRSF4 (TNF receptor superfamily member 4)
- HBB (hemoglobin subunit beta)
- SLC5A6 (solute carrier family 5 member 6)
- EGFR (epidermal growth factor receptor)
- CLEC7A (C-type lectin domain containing 7A)
- BABAM2 (BRISC and BRCA1 A complex member 2)
- CDKL5 (cyclin dependent kinase like 5)
- ADM (adrenomedullin)
- STAT5B (signal transducer and activator of transcription 5B)
- ADAMTS2 (ADAM metallopeptidase with thrombospondin type 1 motif 2)
- CD33 (CD33 molecule)
- CPS1 (carbamoyl-phosphate synthase 1)
- CACNB1 (calcium voltage-gated channel auxiliary subunit beta 1)
- RRN3 (RNA polymerase I transcription factor RRN3)
- ARHGAP33 (Rho GTPase activating protein 33)
- OXCT1 (3-oxoacid CoA-transferase 1)
- C2CD2 (C2 calcium dependent domain containing 2)
- RASGRF1 (Ras protein specific guanine nucleotide releasing factor 1)
- CHN2 (chimerin 2)
- EIF5A (eukaryotic translation initiation factor 5A)
- FXR1 (FMR1 autosomal homolog 1)
- FXR2 (FMR1 autosomal homolog 2)
- CHKA (choline kinase alpha)
- CD47 (CD47 molecule)
- ATP6V0A2 (ATPase H+ transporting V0 subunit a2)
- CLPP (caseinolytic mitochondrial matrix peptidase proteolytic subunit)
- CYP2D6 (cytochrome P450 family 2 subfamily D member 6 (gene/pseudogene))
- CYP2A7 (cytochrome P450 family 2 subfamily A member 7)
- ELAVL1 (ELAV like RNA binding protein 1)
- LPGAT1 (lysophosphatidylglycerol acyltransferase 1)
- GABBR2 (gamma-aminobutyric acid type B receptor subunit 2)
- ESRP2 (epithelial splicing regulatory protein 2)
- CALM1 (calmodulin 1)
- AKT1 (AKT serine/threonine kinase 1)
- ARHGAP32 (Rho GTPase activating protein 32)
- DYRK1B (dual specificity tyrosine phosphorylation regulated kinase 1B)
- NRAS (NRAS proto-oncogene, GTPase)
- DLK2 (delta like non-canonical Notch ligand 2)
- ARFRP1 (ARF related protein 1)
- COMT (catechol-O-methyltransferase)
- ECEL1 (endothelin converting enzyme like 1)
- DAXX (death domain associated protein)
- GOLPH3L (golgi phosphoprotein 3 like)
- BOP1 (BOP1 ribosomal biogenesis factor)
- PSME2 (proteasome activator subunit 2)
- LSR (lipolysis stimulated lipoprotein receptor)
- ACO2 (aconitase 2)
- FKBP4 (FKBP prolyl isomerase 4)

Set: CPC014 PC3 6H-stock1s-53863-10.0
